Gene set: SIB-1757
Species: Homo sapiens
Database: Enrichr library LINCS L1000 Chem Pert Consensus Sigs
Set type: genes differentially expressed after treatment with a drug or compound
Resource: https://maayanlab.cloud/sigcom-lincs/#/Download

Up-regulated or higher (244):
ABCG1, ACTA1, ACTC1, ACYP2, ADGRF5, ADH1B, ADO, AK4, AMIGO2, AMPD1, ANGPT1, ANOS1, AOX1, APBB2, APOBEC3G, ARMCX6, ASPN, BHLHE41, BIRC2, BIRC3, BST2, C1QBP, CA2, CAPN3, CARD10,
CAVIN3, CCL5, CCN3, CD36, CD58, CD96, CDC20, CHEK1, CHST2, CKM, COBLL1, COPS7A, COQ8A, CP, CRYAB, CSDE1, CSRP2, CSRP3, CXCL10, CYP2J2, DBF4, DCAF6, DCPS, DCUN1D4, DENND1B,
DEPTOR, DLK1, DMD, DNAJA3, DYRK2, EEF1A2, EGFL6, EIF5A, ELF5, ENO3, EPB41L4B, FABP4, FMO3, FNDC3B, FOLR1, FRZB, FXN, G0S2, GABRP, GAL, GALNT2, GGH, GMNN, GRB14, GRSF1,
GUCY1A1, HBB, HBD, HDAC9, HERC5, HEY1, HILPDA, HMGN3, HMGN5, HNRNPL, HOXC10, HOXC6, HOXD1, HPRT1, HS3ST1, HSD11B1, HSPB7, IDO1, IFI44, IFI44L, IFI6, IFIT1, IFIT3, IFNAR1, IFRD2,
IGSF3, IKBKE, INHBB, ITGA3, ITGA6, JCHAIN, KLHL41, KRT14, KRT17, LAD1, LAMB3, LAP3, LBH, LGALS3BP, LGR5, LIMCH1, LMCD1, LPL, LSM4, LY6E, LYN, MAGEA1, MAGEA12, MAGEA3, MAGEA6,
MARCKSL1, MB, MCM4, MCOLN1, MCTP2, MFGE8, MIA, MMP7, MUC5B, MX1, MYBL1, MYBPC1, MYH2, MYH3, MYL1, MYL2, MYOT, MYOZ1, MYOZ2, NDRG2, NDUFA7, NES, NFE2L3, NKX3-1, NMU,
NPY1R, NR1H3, NREP, NRIP3, NUAK1, NXT2, OBSL1, PACSIN3, PCOLCE2, PCSK6, PDLIM3, PDZD2, PHLDA1, PIGP, PIR, PLAAT3, PLAC8, PLEK2, PLS1, PMP22, PODXL, POLE3, POLR2I, PPP1R14B, PRAME,
PRF1, PRKAR2B, PRKCQ, PROM1, PRPS2, PSMD10, PTP4A2, PUF60, RAB29, RAB8A, RAD23A, RAPGEF5, RBBP4, RBM34, RBP1, RIDA, RNF128, RPA3, RRAGD, RRP8, RRS1, RSAD2, RSL1D1, S100B, SERPINB5,
SGCG, SH3BGRL, SLC25A13, SLC2A1, SLN, SNAI2, SNX10, SORL1, SPINK2, SRBD1, STEAP3, STK10, STUB1, SUB1, SUPV3L1, SYNM, SYNPO, TAF7, TBCB, TCTA, TDO2, TEAD4, TMCO6, TMEM38B, TMEM45A,
TNFSF10, TNIP1, TNNC1, TNNC2, TNNI1, TNNT1, TPM3, TRIB2, TRIM14, TRMT112, TSPAN12, TSPAN13, TSPAN8, TTN, TUBD1, UAP1, UCK2, URI1, VCAM1

Down-regulated or lower (245):
SQLE, IKZF1, CEMIP, PLK2, SERPINB2, NPY, IGFBP5, CETN2, UBR4, ATP6V0D1, GAS6, GOLM1, ERGIC3, SOSTDC1, HMGB3, CDS1, DHCR7, GNG11, GABBR1, YPEL5, NQO1, TPSAB1, PERP, ACSL1, KCNN3,
CACNB2, TNFRSF10B, HMGCS1, CALCRL, GABARAPL2, CXADR, ZFP36L1, INSIG1, SLC1A1, CLIP1, COBL, COX4I1, MCL1, TLR4, TGFBR2, PLXNB1, CDKN1A, WDFY3, MARCKS, CAVIN2, CAST, CD99, SCGB1D2, SPON1, DPEP1,
FDPS, CLIC4, BASP1, CPD, SMPDL3A, TXNDC9, CXCL8, TPPP3, DDHD2, SAT1, ATP6V1D, CRYBG3, IL6, SNAP25, PLPP3, POR, LILRA2, FLNA, CD44, ATP2B1, DHRS9, MT1M, ACSL3, EMX2, SFRP1,
NPTX1, IER3, PCP4, EPN2, IFITM2, SCGB2A2, SF3B5, WSB1, COG5, IER5, ATP9A, KLF10, LGR4, ID1, LAMB1, CEACAM6, S100P, SPOCK1, SGK1, AGFG1, SFTPA2, LCN2, IL1R1, TUBB4B, GOLT1B,
EMP3, FBLN1, CYBRD1, ZNF721, PLAU, CSGALNACT1, EFNB2, RASSF2, NKX2-1, ABL1, FADS2, SPTSSA, PAK1, CITED2, AKR1C2, DYNC1LI2, FUCA1, MAP1LC3B, ASRGL1, RCBTB2, SEC23A, AKR1C3, SASH1, SLC7A11, HGD,
HMGCR, AKR7A2, TNFAIP3, ESR1, EDEM1, EGR3, AFF1, AUTS2, FOS, GLIPR1, GREB1, CFD, SPAG9, CRABP2, EDN3, RAB25, SYBU, CTSB, PELI1, ZFP36, FLRT3, AHCYL1, FCGR2C, AKR1C1, ZBTB38,
ABCB1, SNED1, SMAD3, ALDH1A3, SYT1, LMO3, HEBP2, CCNL1, SPINK1, ANKRD28, CCN2, NINL, CHAC1, ECM1, CD79A, LXN, HERPUD1, IFT57, COLEC12, NBPF10, TPO, GASK1B, TERF2, BSG, DUSP1,
NBL1, FOXF1, SRGN, DAB2, PTP4A1, TPSB2, RHOB, PGD, FBXL7, FGFR1, IRS2, CTSG, EPHX1, MT1E, IDI1, ALDH1A2, LST1, ELL2, XYLT1, CXCL1, APOD, DEFA6, MEIS1, JMJD1C, MAP7,
KRT20, CCNB1, DDIT4, IL6ST, RUFY2, AKR1B10, HIPK3, TUBB2A, TACC2, F13A1, TACC1, GAB2, KCNE4, HSPA6, IPO13, GULP1, SLIT2, CYP1B1, MMP3, MFAP5, EIF4H, HMOX1, MSMO1, ABAT, RPL10,
SMARCD3, AKR1B1, RAB11FIP1, PNMA1, MUC4, NOTCH2NLA, PTPRD, ALDH1A1, KRT81, TUBB3, PTPRN2, SCD, SLC38A1, EMP1, LRIG1, IRS1, ANPEP, TIPARP, PCDH9, NR3C1
